# tretinoin-224

Organism: Homo sapiens
Source: Harmonizome dataset CMAP Signatures of Differentially Expressed Genes for Small Molecules
Set type: small molecule perturbation
Association: gene-small molecule associations by differential expression of gene following small molecule perturbation
Measurement: gene expression by microarray

Increased expression (99):
- ABCA4 (ATP binding cassette subfamily A member 4)
- ACAA2 (acetyl-CoA acyltransferase 2)
- ACACA (acetyl-CoA carboxylase alpha)
- ADAM20 (ADAM metallopeptidase domain 20)
- ADAP1 (ArfGAP with dual PH domains 1)
- ADARB1 (adenosine deaminase RNA specific B1)
- ADM2 (adrenomedullin 2)
- AKR1C3 (aldo-keto reductase family 1 member C3)
- AKT2 (AKT serine/threonine kinase 2)
- AQP1 (aquaporin 1 (Colton blood group))
- BDKRB2 (bradykinin receptor B2)
- BTG2 (BTG anti-proliferation factor 2)
- CCL25 (C-C motif chemokine ligand 25)
- CDH5 (cadherin 5)
- CDK10 (cyclin dependent kinase 10)
- CHRNA9 (cholinergic receptor nicotinic alpha 9 subunit)
- CLK1 (CDC like kinase 1)
- CNKSR1 (connector enhancer of kinase suppressor of Ras 1)
- CYP26A1 (cytochrome P450 family 26 subfamily A member 1)
- CYP26B1 (cytochrome P450 family 26 subfamily B member 1)
- CYSLTR2 (cysteinyl leukotriene receptor 2)
- DEGS1 (delta 4-desaturase, sphingolipid 1)
- DLEC1 (DLEC1 cilia and flagella associated protein)
- DNAJC4 (DnaJ heat shock protein family (Hsp40) member C4)
- DUS2 (dihydrouridine synthase 2)
- EPAS1 (endothelial PAS domain protein 1)
- EPN1 (epsin 1)
- FAM153A (family with sequence similarity 153 member A)
- FAM30A (family with sequence similarity 30 member A)
- FNDC3A (fibronectin type III domain containing 3A)
- FOXC1 (forkhead box C1)
- GABBR2 (gamma-aminobutyric acid type B receptor subunit 2)
- GNA11 (G protein subunit alpha 11)
- GPR173 (G protein-coupled receptor 173)
- HERC3 (HECT and RLD domain containing E3 ubiquitin protein ligase 3)
- HMX1 (H6 family homeobox 1)
- HOXA1 (homeobox A1)
- HOXA4 (homeobox A4)
- HOXA5 (homeobox A5)
- HOXB2 (homeobox B2)
- HOXB7 (homeobox B7)
- HSD11B1 (hydroxysteroid 11-beta dehydrogenase 1)
- IFFO1 (intermediate filament family orphan 1)
- INPP4A (inositol polyphosphate-4-phosphatase type I A)
- IRS2 (insulin receptor substrate 2)
- KCNQ3 (potassium voltage-gated channel subfamily Q member 3)
- LAMA3 (laminin subunit alpha 3)
- LILRB3 (leukocyte immunoglobulin like receptor B3)
- LOC100127972
- LUZP1 (leucine zipper protein 1)
- MCOLN3 (mucolipin TRP cation channel 3)
- MEF2D (myocyte enhancer factor 2D)
- METTL18 (methyltransferase 18, RPL3 N3(tau)-histidine)
- MINDY3 (MINDY lysine 48 deubiquitinase 3)
- MINK1 (misshapen like kinase 1)
- MOB3B (MOB kinase activator 3B)
- MYL10 (myosin light chain 10)
- MYO1F (myosin IF)
- NPAS2 (neuronal PAS domain protein 2)
- NPL (N-acetylneuraminate pyruvate lyase)
- NUDT4 (nudix hydrolase 4)
- P2RX1 (purinergic receptor P2X 1)
- PAIP2B (poly(A) binding protein interacting protein 2B)
- PAX1 (paired box 1)
- PHLDA1 (pleckstrin homology like domain family A member 1)
- PIP5K1A (phosphatidylinositol-4-phosphate 5-kinase type 1 alpha)
- PLXNB1 (plexin B1)
- PPP2R1B (protein phosphatase 2 scaffold subunit Abeta)
- PRB1 (proline rich protein BstNI subfamily 1)
- PRORP (protein only RNase P catalytic subunit)
- RBPMS (RNA binding protein, mRNA processing factor)
- RNASE3 (ribonuclease A family member 3)
- SCNN1A (sodium channel epithelial 1 subunit alpha)
- SERPINA5 (serpin family A member 5)
- SKAP2 (src kinase associated phosphoprotein 2)
- SLC13A3 (solute carrier family 13 member 3)
- SLC17A3 (solute carrier family 17 member 3)
- SOX9 (SRY-box transcription factor 9)
- SPTBN1 (spectrin beta, non-erythrocytic 1)
- STK11 (serine/threonine kinase 11)
- STRA6 (signaling receptor and transporter of retinol STRA6)
- TAGLN (transgelin)
- TBX3 (T-box transcription factor 3)
- TCEA2 (transcription elongation factor A2)
- TFPI2 (tissue factor pathway inhibitor 2)
- TGM5 (transglutaminase 5)
- TIMP3 (TIMP metallopeptidase inhibitor 3)
- TMPRSS2 (transmembrane serine protease 2)
- TMPRSS4 (transmembrane serine protease 4)
- TRAK1 (trafficking kinesin protein 1)
- TRIL (TLR4 interactor with leucine rich repeats)
- TRIM2 (tripartite motif containing 2)
- TRIM31 (tripartite motif containing 31)
- TRPV5 (transient receptor potential cation channel subfamily V member 5)
- USP20 (ubiquitin specific peptidase 20)
- WDR1 (WD repeat domain 1)
- WDR18 (WD repeat domain 18)
- WNT7A (Wnt family member 7A)
- ZNF3 (zinc finger protein 3)

Decreased expression (97):
- ABLIM3 (actin binding LIM protein family member 3)
- AHNAK2 (AHNAK nucleoprotein 2)
- ALDH2 (aldehyde dehydrogenase 2 family member)
- AMN (amnion associated transmembrane protein)
- ANXA1 (annexin A1)
- ASCC2 (activating signal cointegrator 1 complex subunit 2)
- ASIP (agouti signaling protein)
- C1QB (complement C1q B chain)
- CBX2 (chromobox 2)
- CD101 (CD101 molecule)
- CEP112 (centrosomal protein 112)
- CHST11 (carbohydrate sulfotransferase 11)
- CLCF1 (cardiotrophin like cytokine factor 1)
- CLCN6 (Cl-/H+ antiporter 6)
- CNGB3 (cyclic nucleotide gated channel subunit beta 3)
- COBL (cordon-bleu WH2 repeat protein)
- CRTAC1 (cartilage acidic protein 1)
- CST8 (cystatin 8)
- CYP2B7P (cytochrome P450 family 2 subfamily B member 7, pseudogene)
- CYP46A1 (cytochrome P450 family 46 subfamily A member 1)
- DCAF16 (DDB1 and CUL4 associated factor 16)
- DCSTAMP (dendrocyte expressed seven transmembrane protein)
- DDX41 (DEAD-box helicase 41)
- DRP2 (dystrophin related protein 2)
- DYNC1I1 (dynein cytoplasmic 1 intermediate chain 1)
- EFNA3 (ephrin A3)
- EGR3 (early growth response 3)
- ERO1A (endoplasmic reticulum oxidoreductase 1 alpha)
- FAM76A (family with sequence similarity 76 member A)
- FCGR1BP (Fc gamma receptor Ib, pseudogene)
- FGF22 (fibroblast growth factor 22)
- FGFBP1 (fibroblast growth factor binding protein 1)
- FOXF1 (forkhead box F1)
- FXYD1 (FXYD domain containing ion transport regulator 1)
- FZD4 (frizzled class receptor 4)
- GABRB2 (gamma-aminobutyric acid type A receptor subunit beta2)
- GAL3ST4 (galactose-3-O-sulfotransferase 4)
- GIT1 (GIT ArfGAP 1)
- GLS2 (glutaminase 2)
- GRIP2 (glutamate receptor interacting protein 2)
- HCG4B (HLA complex group 4B)
- HOXD11 (homeobox D11)
- HSPB3 (heat shock protein family B (small) member 3)
- JAM3 (junctional adhesion molecule 3)
- KCNJ10 (potassium inwardly rectifying channel subfamily J member 10)
- KIR3DL1 (killer cell immunoglobulin like receptor, three Ig domains and long cytoplasmic tail 1)
- LGALS13 (galectin 13)
- LHX6 (LIM homeobox 6)
- LMTK1 (lemur tail kinase 1)
- LOC100286895 (cell division cycle 27 homolog pseudogene)
- LYPD3 (LY6/PLAUR domain containing 3)
- MACROH2A2 (macroH2A.2 histone)
- MAFB (MAF bZIP transcription factor B)
- MARK1 (microtubule affinity regulating kinase 1)
- MGC2889 (uncharacterized protein MGC2889)
- MTARC1 (mitochondrial amidoxime reducing component 1)
- MTNAP1 (mitochondrial nucleoid associated protein 1)
- MYBL2 (MYB proto-oncogene like 2)
- NAB2 (NGFI-A binding protein 2)
- NCKAP1L (NCK associated protein 1 like)
- NOS2 (nitric oxide synthase 2)
- OVOL1 (ovo like transcriptional repressor 1)
- PARP8 (poly(ADP-ribose) polymerase family member 8)
- PCOLCE (procollagen C-endopeptidase enhancer)
- PLAAT4 (phospholipase A and acyltransferase 4)
- PLVAP (plasmalemma vesicle associated protein)
- POU5F1B (POU class 5 homeobox 1B)
- PRAMEF12 (PRAME family member 12)
- PRSS53 (serine protease 53)
- PSG2 (pregnancy specific beta-1-glycoprotein 2)
- PTK7 (protein tyrosine kinase 7 (inactive))
- RHBDF1 (rhomboid 5 homolog 1)
- RHOH (ras homolog family member H)
- RPS2P45 (ribosomal protein S2 pseudogene 45)
- SERPINB5 (serpin family B member 5)
- SIL1 (SIL1 nucleotide exchange factor)
- SIRT2 (sirtuin 2)
- SLC30A1 (solute carrier family 30 member 1)
- SLC67A1-AS (SLC67A1 antisense RNA)
- SLC6A16 (solute carrier family 6 member 16)
- SLC7A2 (solute carrier family 7 member 2)
- SLC7A7 (solute carrier family 7 member 7)
- SMO (smoothened, frizzled class receptor)
- SPINK2 (serine peptidase inhibitor Kazal type 2)
- TEDC2 (tubulin epsilon and delta complex 2)
- TET3 (tet methylcytosine dioxygenase 3)
- TOP6BL (TOP6B like initiator of meiotic double strand breaks)
- TUT7 (terminal uridylyl transferase 7)
- VIPR1 (vasoactive intestinal peptide receptor 1)
- WNT3 (Wnt family member 3)
- ZBTB22 (zinc finger and BTB domain containing 22)
- ZFP36 (ZFP36 zinc finger CCCH-type)
- ZKSCAN4 (zinc finger with KRAB and SCAN domains 4)
- ZNF23 (zinc finger protein 23)
- ZNF32 (zinc finger protein 32)
- ZNF446 (zinc finger protein 446)
- ZNF668 (zinc finger protein 668)
